Clopidogrel_KATO III
Homo sapiens, Harmonizome dataset Tahoe Therapeutics Tahoe 100M Perturbation Atlas

Clopidogrel perturbation in KATO III cell line (Tahoe Therapeutics)

Set type: drug perturbation
Association: gene-drug perturbation associations by differential expression of gene following drug perturbation
Measurement: gene expression by RNA-seq

Increased expression (100):
- FGFR2 (fibroblast growth factor receptor 2)
- HSP90B1 (heat shock protein 90 beta family member 1)
- HSPA5 (heat shock protein family A (Hsp70) member 5)
- CEACAM5 (CEA cell adhesion molecule 5)
- CTNNB1 (catenin beta 1)
- S100A6 (S100 calcium binding protein A6)
- B2M (beta-2-microglobulin)
- GOLGA4 (golgin A4)
- PGK1 (phosphoglycerate kinase 1)
- CEACAM6 (CEA cell adhesion molecule 6)
- HSP90AB1 (heat shock protein 90 alpha family class B member 1)
- ARL6IP1 (ARL6 interacting reticulophagy regulator 1)
- NPSR1 (neuropeptide S receptor 1)
- PDIA6 (protein disulfide isomerase family A member 6)
- EIF1 (eukaryotic translation initiation factor 1)
- RPS6 (ribosomal protein S6)
- AKAP9 (A-kinase anchoring protein 9)
- PABPC1 (poly(A) binding protein cytoplasmic 1)
- GFPT1 (glutamine--fructose-6-phosphate transaminase 1)
- TMC5 (transmembrane channel like 5)
- PTMA (prothymosin alpha)
- DSCAM (DS cell adhesion molecule)
- ATP1B1 (ATPase Na+/K+ transporting subunit beta 1)
- KRT18 (keratin 18)
- PDIA3 (protein disulfide isomerase family A member 3)
- LRRFIP1 (LRR binding FLII interacting protein 1)
- RALGAPA2 (Ral GTPase activating protein catalytic subunit alpha 2)
- TAX1BP1 (Tax1 binding protein 1)
- FTH1 (ferritin heavy chain 1)
- TES (testin LIM domain protein)
- H1-0 (H1.0 linker histone)
- CEMIP (cell migration inducing hyaluronidase 1)
- TMEM123 (transmembrane protein 123)
- HYOU1 (hypoxia up-regulated 1)
- CD46 (CD46 molecule)
- EPCAM (epithelial cell adhesion molecule)
- BIRC6 (baculoviral IAP repeat containing 6)
- MBNL2 (muscleblind like splicing regulator 2)
- ITGA6 (integrin subunit alpha 6)
- ADAM9 (ADAM metallopeptidase domain 9)
- TMF1 (TATA element modulatory factor 1)
- CALR (calreticulin)
- EIF4A2 (eukaryotic translation initiation factor 4A2)
- WWC1 (WW and C2 domain containing 1)
- TMSB4X (thymosin beta 4 X-linked)
- MGAM2 (maltase-glucoamylase 2 (putative))
- DSPP (dentin sialophosphoprotein)
- CTNNA1 (catenin alpha 1)
- AGR2 (anterior gradient 2, protein disulphide isomerase family member)
- RAD21 (RAD21 cohesin complex component)
- ZCCHC7 (zinc finger CCHC-type containing 7)
- MACF1 (microtubule actin crosslinking factor 1)
- SEL1L (SEL1L adaptor subunit of SYVN1 ubiquitin ligase)
- CLTC (clathrin heavy chain)
- UGCG (UDP-glucose ceramide glucosyltransferase)
- WDR45B (WD repeat domain 45B)
- ANLN (anillin, actin binding protein)
- ZKSCAN1 (zinc finger with KRAB and SCAN domains 1)
- SSR1 (signal sequence receptor subunit 1)
- FNDC3B (fibronectin type III domain containing 3B)
- SOS1 (SOS Ras/Rac guanine nucleotide exchange factor 1)
- TTC3 (tetratricopeptide repeat domain 3)
- HM13 (histocompatibility minor 13)
- TOP2A (DNA topoisomerase II alpha)
- LIMA1 (LIM domain and actin binding 1)
- ENO1 (enolase 1)
- CTNND1 (catenin delta 1)
- KTN1 (kinectin 1)
- CD164 (CD164 molecule)
- AVL9 (AVL9 cell migration associated)
- TMBIM6 (transmembrane BAX inhibitor motif containing 6)
- ARCN1 (archain 1 coat protein complex I subunit delta)
- UBE4A (ubiquitination factor E4A)
- PPDPF (pancreatic progenitor cell differentiation and proliferation factor)
- C6orf62 (chromosome 6 open reading frame 62)
- ARHGAP32 (Rho GTPase activating protein 32)
- TXNRD1 (thioredoxin reductase 1)
- SLCO1B3 (solute carrier organic anion transporter family member 1B3)
- MYOF (myoferlin)
- CANX (calnexin)
- SET (SET nuclear proto-oncogene)
- AOPEP (aminopeptidase O (putative))
- ZNF292 (zinc finger protein 292)
- DNAJC3 (DnaJ heat shock protein family (Hsp40) member C3)
- SRRM2 (serine/arginine repetitive matrix 2)
- MED13 (mediator complex subunit 13)
- GARS1 (glycyl-tRNA synthetase 1)
- SYNE2 (spectrin repeat containing nuclear envelope protein 2)
- RAI1 (retinoic acid induced 1)
- TPM4 (tropomyosin 4)
- RPS3 (ribosomal protein S3)
- PRSS3 (serine protease 3)
- PTPN12 (protein tyrosine phosphatase non-receptor type 12)
- CDK6 (cyclin dependent kinase 6)
- RPS12 (ribosomal protein S12)
- NPM1 (nucleophosmin 1)
- BAIAP2L1 (BAR/IMD domain containing adaptor protein 2 like 1)
- HSPD1 (heat shock protein family D (Hsp60) member 1)
- S100A11 (S100 calcium binding protein A11)
- C1GALT1 (core 1 synthase, glycoprotein-N-acetylgalactosamine 3-beta-galactosyltransferase 1)

Decreased expression (100):
EMP1, TMSB10, GAPDH, VCL, HLA-C, ACTN4, FUS, TRPS1, HSP90AA1, INTS6, TPT1, PCDH7, EZR, PDLIM5, KRT86, POLR2A, ACTG1, CATSPERB, UBASH3B, ST14, EGR1, SLC20A2, KLF6, NR4A1, IMMP2L,
NCOA7, XAF1, TLE4, SLC2A1, NDRG1, ATP1B3, WWOX, CD55, ZC3HAV1, PLSCR2, POF1B, IL1RAP, MX1, RPL38, HNRNPA2B1, STK17A, MAML3, RSAD2, COTL1, NABP1, FHL2, VAV2, MAGI3, SPTAN1, ABLIM2,
FASN, HSPA8, IGF1R, NINL, PIWIL4, TPTEP2-CSNK1E, EFNB2, TIAM2, IFRD1, ERRFI1, CFAP161, ATF7IP2, RIGI, LAMA5, FLOT1, STAT2, TNS4, POLA1, TUBB4B, FLNA, BTBD9, WDPCP, EPPK1, RNF213, AMZ1,
TRIO, PPP1R10, DOCK1, LOC112694756, SKAP1, GPRC5A, RPS15, VTI1A, AHNAK2, MX2, PBX3, CMPK2, RPL28, RPL27, NCEH1, AXIN2, TRA2B, SPIDR, EXOSC3, MECOM, NOP56, LAMP1, MUC17, HSPB1, STXBP5
